Gene list: GSE89018_10_v_2_cry2_mouse
Species: Mus musculus (genes given as human orthologs)
Database: Harmonizome dataset RummaGEO Gene Perturbation Signatures
Description: r143 wildtype mouse embryonic fibroblast hours dexamethasone 0 vs r143 cry2 knockout mouse embryonic fibroblast hours dexamethasone (RummaGEO, )
Study: GSE89018
Link: https://rummageo.com/term-search?q=GSE89018
Set type: gene perturbation
Association: gene-gene perturbation associations by differential expression of genes across RNA-seq samples from NCBI GEO
Measurement: gene expression by RNA-seq

Decreased expression (1387):
ABCA5, ABCB9, ABR, ABRA, ACAN, ACBD3, ACBD5, ACOT11, ACOX1, ACP2, ACTA1, ACYP2, ADAM15, ADAMTS10, ADAMTS12, ADAMTS2, ADAMTSL3, ADAMTSL4, ADCY1, ADCY4, ADCY9, ADGRL2, ADIPOR1, ADM, ADM2,
ADRA1D, ADSS1, AEBP1, AFAP1, AFF4, AGBL2, AGBL3, AGPAT3, AHI1, AHNAK2, AIG1, AK1, AKAP6, AKIRIN1, AKT2, AKT3, ALCAM, ALDH18A1, ALDH1A2, ALDH1L2, ALDH6A1, ALDOA, ALS2CL, ANAPC2, ANGPT4,
ANGPTL1, ANK2, ANKRD12, ANO1, ANXA11, ANXA4, ANXA7, AOC3, AOX1, AP3B1, AP3D1, AP3S1, APBA1, APBB1IP, APBB2, APLP1, APOBR, AQP1, ARAP1, ARF4, ARFGAP1, ARFGAP3, ARFGEF1, ARFGEF2, ARFIP1,
ARHGAP22, ARHGAP23, ARHGAP5, ARHGDIG, ARHGEF17, ARHGEF2, ARHGEF25, ARID5B, ARL1, ARL5A, ARL8A, ARMCX3, ARPC2, ARRDC3, ASAH1, ASAH2, ASAP1, ASB1, ASCC3, ASNS, ASPN, ASS1, ATF5, ATF6, ATG9A,
ATL1, ATOH8, ATOSA, ATOSB, ATP10A, ATP2A3, ATP2B1, ATP6V0B, ATP6V0C, ATP6V1E1, ATP6V1G1, ATP6V1H, ATP8B2, ATRN, ATXN7L1, AVPR1A, B3GALNT1, B3GLCT, B4GALT1, BCAM, BCAT1, BCL2L2, BCL9L, BCOR, BDNF,
BEND6, BEX3, BGN, BID, BLCAP, BLOC1S5, BLTP3B, BLZF1, BMP1, BMP8B, BMPER, BMPR2, BSDC1, BSG, BTBD10, BTG1, BTG2, C11orf24, C1GALT1, C1orf216, C1QTNF2, C1QTNF3, C1QTNF5, C1QTNF7, C1RL,
C5orf15, CABIN1, CACNA2D1, CACNB1, CACNG7, CADM4, CALCRL, CALD1, CALM1, CALM2, CALM3, CALU, CAMK1, CAMKK1, CAPN5, CAPNS1, CARD19, CASQ2, CAST, CAV2, CBARP, CBR3, CCDC136, CCDC141, CCDC149,
CCDC42, CCDC6, CCDC68, CCDC80, CCDC88C, CCL2, CCN2, CCN3, CCN4, CCN5, CCPG1, CCSER1, CCSER2, CD164, CD200R1, CD248, CD276, CD63, CD9, CDC42BPA, CDC50A, CDCP1, CDK14, CDK5R1, CDKL2,
CDKN1A, CDKN1C, CDKN2B, CDR2, CDS2, CEBPB, CEBPD, CEMIP2, CEP170B, CEP295NL, CERS2, CERS4, CFAP68, CFH, CFLAR, CGREF1, CGRRF1, CH25H, CHMP3, CHMP4C, CHMP5, CHPF, CHPF2, CHST11, CHST3,
CISH, CKAP4, CLBA1, CLDN3, CLEC14A, CLIC4, CLIP2, CLMP, CLTB, CLTC, CNIH1, CNN2, CNOT12, CNRIP1, CNST, COBLL1, COL10A1, COL12A1, COL14A1, COL16A1, COL1A1, COL1A2, COL3A1, COL4A1, COL4A2,
COL5A1, COL5A2, COL5A3, COL8A1, COLEC10, COPA, COPZ2, COQ10B, COX4I2, COXFA4L2, CPA6, CPEB1, CPEB2, CPEB3, CPEB4, CPT1A, CRABP1, CRAT, CREB3, CREB3L1, CREB3L2, CREBL2, CRIM1, CRIP1, CRIP2,
CRISPLD1, CRTAP, CRY2, CRYBG3, CSF1, CSPG4, CSRP2, CSTB, CTBS, CTDSP2, CTH, CTSA, CTSC, CTSD, CTSF, CTSL, CTSO, CTTN, CTXND1, CUEDC1, CXCL12, CYB5R1, CYB5R3, CYP19A1, CYP20A1,
DACT3, DAGLA, DAP, DCAF6, DCN, DCTN2, DDIT3, DDR2, DECR2, DEF6, DEGS1, DEPP1, DES, DESI2, DHRS3, DLG5, DMC1, DMPK, DNAAF9, DNAJA4, DNAJB12, DNAJB14, DNAJB4, DNAJC1, DNAJC10,
DNAJC3, DNAL1, DNM2, DOCK6, DOCK9, DOK1, DOP1B, DPEP1, DPYSL3, DSE, DSEL, DST, DTX3, DUSP3, DUSP4, DUSP8, DVL1, DYNLL2, DYNLRB1, DYNLT3, EBF1, EBF4, ECE1, ECM1, EDA,
EDN1, EEF2, EEF2K, EFEMP1, EFEMP2, EFHD2, EFNA3, EID1, EIF3J, EIF4G3, EIF5A2, ELAPOR2, ELOA, EML1, EML2, EMP1, EMP2, EN1, ENDOD1, ENG, ENO3, ENPP5, ENTPD5, ENTREP3, EPB41L1,
EPB41L2, EPB41L3, EPHA2, EPHA3, EPHB3, EPHX1, EPM2A, EPRS1, EPS8, EPS8L2, ERFE, ERLN, ERO1A, ESD, ESRRG, ESYT1, EVA1B, EXOC3, EXTL3, F11R, FABP3, FABP4, FADS3, FAH, FAM114A1,
FAM117B, FAM131A, FAM171B, FAM174A, FAM20B, FAM219A, FAM32A, FAM8A1, FARP1, FAS, FBLN2, FBLN5, FBN1, FBXL16, FBXL2, FBXL20, FBXO34, FCGRT, FCHSD2, FER, FES, FEZ1, FGF10, FGF2, FGFRL1,
FHIP1A, FHL2, FHL5, FIBIN, FKBP14, FKBP9, FLII, FLOT1, FMOD, FN1, FNDC3B, FOS, FOSB, FOXC1, FOXF1, FOXL1, FOXO1, FOXO3, FOXP2, FOXS1, FRK, FRS2, FSTL3, FTH1, FTL,
FUCA2, FZD1, FZD7, GAB2, GABARAP, GABARAPL1, GADD45G, GALNT2, GALNT3, GARRE1, GARS1, GATA2, GATA3, GDI1, GDI2, GFPT1, GGCX, GGH, GHDC, GHITM, GINM1, GIPC2, GJA3, GLB1L, GLT8D2,
GMFB, GNA11, GNAQ, GNB4, GNG2, GNG8, GNS, GOLGA3, GOLGA4, GOLIM4, GOSR2, GPC4, GPNMB, GPR137C, GPR35, GPRIN3, GPX3, GRB14, GREM1, GREM2, GRIN3A, GSTO1, GSTT1, GTPBP2, GULP1,
GYG1, HABP4, HCFC1R1, HCFC2, HCK, HDAC4, HDAC6, HDAC9, HDLBP, HDX, HEATR5A, HEBP1, HECW1, HERPUD2, HEYL, HHIPL1, HID1, HIGD2A, HIP1, HIPK2, HIPK3, HIVEP1, HIVEP2, HK1, HM13,
HMOX1, HOXA6, HOXA7, HOXB9, HOXC13, HOXC4, HOXC5, HOXC6, HOXC8, HOXC9, HOXD8, HR, HS6ST2, HSPA12A, HSPA4, HSPB7, HSPB8, HTATIP2, HTR2A, IDUA, IER3IP1, IFI27L2, IFNGR2, IGF2R, IGFBP5,
IGFBP6, IGFBP7, IGSF8, IKBIP, IKBKG, IL15RA, IL1R1, IL2RG, IL36R, IMPACT, INKA1, INPP5A, INSIG2, IQGAP1, IQSEC1, IQSEC2, IRAK2, IRF2BP2, IRS2, IRX2, ISCU, ISLR, ISLR2, ITGA1, ITGA11,
ITGA4, ITGA7, ITGA8, ITGA9, ITGAV, ITGB1BP1, ITGB5, ITGBL1, ITM2B, ITM2C, ITPR3, ITPRID2, ITPRIP, IVD, JADE1, JAK1, JAM2, JDP2, JMJD7, JUN, KALRN, KANK1, KANK2, KANK4, KAZALD1,
KCNA5, KCNAB1, KCNF1, KCNK6, KCNN3, KIAA1191, KIAA2012, KIF13B, KIF1A, KIF1C, KIF21B, KIF26B, KIF3A, KIF5B, KIF5C, KIFBP, KLC2, KLF2, KLF7, KLF8, KLF9, KLHL30, KLHL7, LAMC1, LAMP1,
LAMP2, LATS1, LAYN, LBH, LCLAT1, LDAF1, LDB2, LDLRAD4, LEMD3, LGALS3BP, LGALS8, LGALSL, LGR4, LIMS2, LINGO1, LMBRD1, LMCD1, LNPEP, LOX, LOXL1, LOXL3, LOXL4, LRCH1, LRIG1, LRIG3,
LRP1, LRP10, LRP5, LRRC4C, LRRC7, LTBP3, LVRN, LXN, LYNX1, LYSMD3, LYST, MAB21L4, MADD, MAGED2, MAGEH1, MAML2, MAML3, MAN1C1, MAN2A1, MAN2A2, MAN2B2, MANBA, MAP1A, MAP1LC3B, MAP3K10,
MAP3K5, MAP3K6, MAP4, MAP4K2, MAP4K4, MAP6, MAPK13, MAPKAPK3, MAPRE3, MARCHF8, MARVELD1, MASP1, MBNL1, MBNL2, MBNL3, MCAM, MCFD2, MCU, MCUB, MDFIC, MDM2, ME1, MEA1, MECOM, MED13L,
MEF2A, MEF2D, MEGF8, MEIS1, MERTK, MFAP3L, MFAP5, MGAT5, MGST3, MIA3, MICAL1, MICU1, MICU2, MIMS2, MMP11, MMP14, MMP16, MMP19, MMP23B, MMP28, MN1, MNMIP1, MOB1A, MOB2, MOGAT2,
MON2, MPP1, MPP7, MR1, MRC2, MROH1, MSI2, MSRB3, MSX2, MTFR1L, MTHFD2, MTMR3, MTNR1B, MTSS1, MTUS1, MUSTN1, MXD4, MXRA7, MXRA8, MYCBP2, MYCT1, MYH10, MYH11, MYL12B, MYL4,
MYL6, MYLK, MYO1C, MYO1D, MYO1E, MYO7A, MYOM1, MYORG, NAB2, NACAD, NACC2, NAGA, NAP1L2, NAPRT, NAV1, NAXE, NBEA, NBEAL1, NCKAP1, NCOA1, NCOA4, NDEL1, NDFIP2, NDN, NDRG4,
NECAP2, NEDD4, NEDD9, NEK7, NEK9, NENF, NEO1, NFATC1, NFATC4, NFE2L1, NFE2L2, NFIC, NFKBIA, NGF, NHLRC3, NHS, NIBAN1, NIBAN2, NID2, NIPA1, NKAIN4, NKIRAS2, NKX3-2, NNMT, NOTCH3,
NOVA2, NOX4, NPC2, NPR2, NPTN, NQO1, NR2F2, NR3C1, NRBF2, NRN1, NRP1, NRP2, NT5DC3, NUAK1, NUCB2, NUDT4, NUPR1, NUS1, NUTF2, NXPH4, NYAP1, OAF, OAZ1, OAZ2, ODR4,
OLFML2B, OLFML3, OPTN, ORAI2, ORMDL3, OS9, OSMR, OSTF1, P2RX1, P2RX4, P2RY2, P2RY6, P3H3, P4HA1, P4HA2, P4HA3, P4HTM, PACS1, PACS2, PAK1, PALM2AKAP2, PALMD, PAPPA, PAPSS2, PAQR8,
PARP3, PAX1, PBX1, PBXIP1, PCDH1, PCDH11X, PCDH18, PCDHGB4, PCDHGC3, PCGF5, PCK2, PCMT1, PCOLCE, PCSK6, PCYOX1, PDE1B, PDE2A, PDE3A, PDGFA, PDGFC, PDGFRB, PDHB, PDK1, PDK4, PDLIM1,
PDLIM2, PDRG1, PDZRN3, PEA15, PEAK1, PEAR1, PEDS1, PELI2, PEX19, PFKL, PFKP, PGAP4, PGM5, PHACTR1, PHETA2, PHF1, PHF10, PHLDB2, PHLDB3, PI15, PI4K2B, PICALM, PIEZO2, PIGQ, PIK3C2A,
PIK3R1, PINK1, PIP5K1C, PITPNA, PITPNM2, PKD1, PKIA, PLA2G4A, PLA2R1, PLAC9, PLAU, PLB1, PLCE1, PLCL1, PLD3, PLEKHA1, PLEKHB2, PLEKHF2, PLEKHG1, PLEKHH3, PLIN4, PLOD2, PLOD3, PLPP7, PLTP,
PLXNA3, PMAIP1, PMEPA1, PMP22, PODN, POFUT2, POGK, PON3, POSTN, PPARG, PPFIA1, PPM1E, PPM1L, PPME1, PPP1CB, PPP1R12B, PPP1R13L, PPP1R14A, PPP1R3A, PPP1R3E, PPP1R3F, PRAG1, PRDX5, PRELP, PREX2,
PRICKLE2, PRKAA2, PRKAB2, PRKACB, PRKAR1A, PRKAR1B, PRMT2IP, PRR5L, PRR7, PRRC1, PRRG2, PRSS23, PRUNE2, PRXL2C, PSAP, PSMB5, PSPC1, PTCH1, PTGFRN, PTGS2, PTH1R, PTK2B, PTN, PTP4A3, PTPN11,
PTPRB, PTPRN, PTPRU, PTTG1IP, PYGL, QSOX1, R3HDM4, RAB18, RAB1A, RAB21, RAB23, RAB27B, RAB31, RAB32, RAB33B, RAB3D, RAB3GAP1, RAB3IP, RAB43, RAB4B, RAB5A, RAB5B, RAB7A, RABGAP1L, RALB,
RAMP1, RAP1B, RAP1GAP2, RAPH1, RARA, RARRES1, RASA4, RASGRP1, RASL11B, RASSF3, RASSF8, RB1CC1, RBFOX1, RBMS3, RBPMS2, RECK, REEP3, RELT, REM1, RENBP, RET, REX1BD, RFK, RFLNB, RFTN1,
RGMB, RGS2, RGS5, RHBDD1, RHBDF1, RHEB, RHOA, RHOB, RHOBTB1, RHOJ, RIC8A, RIN2, RING1, RIPK3, RNASE4, RND1, RNF11, RNF128, RNF13, RNF144A, RNF150, RNF41, ROCK2, ROR1, RORA,
RPL29, RPL3, RPL34, RPS26, RPS27A, RPS6KC1, RRAS, RSPO2, RSPO3, RTL3, RTRAF, RUFY2, RUNX1T1, RUNX3, RUSC1, RXFP3, RXRA, RXYLT1, SACS, SAMD4A, SAMD8, SAR1A, SARS1, SASH1, SCAMP1,
SCAMP4, SCARB2, SCCPDH, SCN1B, SCRN1, SCYL1, SDC3, SDCBP2, SDR39U1, SEC22B, SEC23A, SEC24A, SEC24D, SEC31A, SEC62, SECISBP2L, SELENOM, SELP, SEMA3B, SEMA3F, SEPTIN8, SEPTIN9, SERF2, SERINC1, SERINC2,
SERINC3, SERPINF1, SERPING1, SERTAD4, SESN2, SESN3, SETD3, SGCB, SGCD, SGPL1, SGPP1, SH3BP4, SH3GLB1, SH3RF1, SHC2, SHISA5, SHMT2, SIK1, SIL1, SLC12A4, SLC16A3, SLC16A4, SLC17A9, SLC18A1, SLC1A4,
SLC26A1, SLC2A10, SLC2A13, SLC30A9, SLC33A1, SLC35F5, SLC38A10, SLC39A14, SLC39A3, SLC40A1, SLC41A2, SLC48A1, SLC4A3, SLC66A3, SLC67A1, SLC6A6, SLC6A8, SLC6A9, SLC7A3, SLC7A7, SLC8A1, SLC9A6, SLC9D1, SLCO3A1, SLIT2,
SLITRK5, SLMAP, SMAD3, SMARCA1, SMARCC2, SMARCD3, SMIM10L1, SMIM13, SMIM14, SMIM15, SMOC1, SMOC2, SMPDL3A, SNAI1, SNAP23, SNAPC5, SNCG, SNED1, SNRK, SNRPN, SNTB1, SNX18, SNX30, SNX9, SOCS5,
SOST, SPAG9, SPARC, SPATS2L, SPCS1, SPECC1, SPEG, SPINT2, SPON2, SPTBN1, SQSTM1, SRI, SRPK2, SRR, SRRM4, SSBP2, SSH3, ST3GAL1, ST3GAL5, ST6GALNAC4, STARD13, STAT6, STAU1, STEAP2, STIM1,
STING1, STK17B, STK25, STK38L, STOM, STRN3, STX1A, STX2, STX5, STX7, STXBP1, STYX, STYXL2, SUCO, SULF1, SUMF1, SUPT20H, SUSD2, SUSD5, SUSD6, SVIL, SYNC, SYNPO, SYNPO2, SYNPO2L,
SYTL2, SYTL4, SYTL5, TAOK3, TAPBP, TBC1D20, TBC1D23, TBC1D9B, TBCA, TBCEL, TBX1, TBX20, TBXA2R, TCEAL9, TCF7L1, TCF7L2, TCIM, TCN2, TCTA, TDRD7, TENT5A, TEX2, TFEC, TG, TGFB2,
THBS1, THBS2, THRA, THY1, TIMM17A, TIMP2, TIMP3, TIPARP, TIPRL, TJP2, TLE2, TLE5, TLN2, TLR5, TM4SF1, TM7SF3, TM9SF2, TMBIM1, TMCC2, TMCC3, TMEM106A, TMEM119, TMEM127, TMEM151A, TMEM167B,
TMEM168, TMEM181, TMEM252, TMEM254, TMEM259, TMEM260, TMEM263, TMEM33, TMEM37, TMEM87B, TMEM88, TMTC1, TNFRSF11A, TNFRSF1B, TNFSF12, TNNI3K, TNRC18, TNS3, TOB1, TOR1AIP2, TOR3A, TOR4A, TOX4, TP53INP2, TPGS1,
TPM2, TPRG1L, TRAK1, TRAPPC10, TRIB3, TRIM16, TRIM24, TRIM35, TRIM47, TRIM66, TRIP12, TRNP1, TRPC1, TRPC6, TSC22D2, TSPAN17, TSPAN2, TSPAN31, TSPYL1, TTC39B, TTLL7, TTYH2, TUBB2A, TUFT1, TUT7,
TWIST2, TXNDC16, TXNDC5, TXNIP, UAP1, UBA7, UBE2G2, UBE2W, UBXN4, UCHL1, UCKL1, UHMK1, ULBP1, UNC93B1, UTRN, VAPA, VAPB, VCAM1, VCPIP1, VEZF1, VLDLR, VPS13D, VPS53, VTI1B, VWA8,
WASHC4, WBP2, WFS1, WLS, WNT10B, WWP1, WWP2, XBP1, XIRP1, XPOT, YKT6, YPEL2, YPEL3, YPEL5, ZBTB4, ZBTB47, ZBTB7A, ZBTB7B, ZC2HC1A, ZC3H6, ZDHHC14, ZDHHC17, ZDHHC2, ZEB2, ZFAND2A,
ZFAND3, ZFC3H1, ZFHX4, ZFP36, ZFYVE27, ZHX2, ZNF182, ZNF185, ZNF521, ZSWIM6, ZSWIM8, ZWINT
